Set: Perindopril (erbumine)_SW480
Species: Homo sapiens
Database: Harmonizome dataset Tahoe Therapeutics Tahoe 100M Perturbation Atlas
Description: Perindopril (erbumine) perturbation in SW480 cell line (Tahoe Therapeutics)
Set type: drug perturbation
Association: gene-drug perturbation associations by differential expression of gene following drug perturbation
Measurement: gene expression by RNA-seq

Increased expression (100):
DST EZR NKD1 LMO7 ROBO1 MAML2 ROBO2 ATXN1 SYT1 RUNX1 SEMA3A PPFIBP1 MGAT5 DCBLD2 ITGA6 CEMIP2 MYCBP2 ITPRID2 RERE SLC2A3 ASAP2 PDE4D HUWE1 ARHGEF12 DSPP
ANXA2 UTRN LRBA PTPRN2 VMP1 HDAC4 SPTBN1 MACF1 YAP1 ETNK1 ESYT2 USP34 PROX1 EMP1 NFAT5 CD46 FYN KIZ TBC1D5 MYH9 SVIL ZBTB20 TRIO ANO6 NEBL
MACC1 EEPD1 P4HA1 CDKAL1 NAV2 SPATA13 EEF1A1 MBD5 OXR1 EEF2 KMT2C ASPH LRCH1 APP KLF12 USP9X TTC3 BRWD3 ERRFI1 BIRC6 EFNB2 KDM6A SNTB1 AFDN PTPN14
TCF12 RPS6KA3 PCCA SFPQ KDM7A CDK6 EIF4B SBF2 MBNL2 TRIP12 TGFBR2 CEMIP TEAD1 AKAP13 RFX3 PUM2 JAG1 DYNC1H1 ABHD2 JMJD1C PEAK1 MED13 TNS3 PTK2 PICALM

Decreased expression (100):
- PTMA (prothymosin alpha)
- TPT1 (tumor protein, translationally-controlled 1)
- RPL35A (ribosomal protein L35a)
- HSP90AA1 (heat shock protein 90 alpha family class A member 1)
- TMSB10 (thymosin beta 10)
- RPS6 (ribosomal protein S6)
- GAPDH (glyceraldehyde-3-phosphate dehydrogenase)
- RPL23 (ribosomal protein L23)
- RPLP1 (ribosomal protein lateral stalk subunit P1)
- RPS19 (ribosomal protein S19)
- RPS8 (ribosomal protein S8)
- RPL26 (ribosomal protein L26)
- RPS24 (ribosomal protein S24)
- RPL37A (ribosomal protein L37a)
- ACTG1 (actin gamma 1)
- RPLP2 (ribosomal protein lateral stalk subunit P2)
- MT2A (metallothionein 2A)
- RPS12 (ribosomal protein S12)
- VIM (vimentin)
- FTL (ferritin light chain)
- RPL12 (ribosomal protein L12)
- RPS21 (ribosomal protein S21)
- RPL9 (ribosomal protein L9)
- RPL19 (ribosomal protein L19)
- CCND1 (cyclin D1)
- RPS27A (ribosomal protein S27a)
- RPS13 (ribosomal protein S13)
- RPL31 (ribosomal protein L31)
- RPL36A (ribosomal protein L36a)
- RPS25 (ribosomal protein S25)
- RPS3 (ribosomal protein S3)
- RPL34 (ribosomal protein L34)
- RBP1 (retinol binding protein 1)
- SDK1 (sidekick cell adhesion molecule 1)
- RPS14 (ribosomal protein S14)
- HMGA1 (high mobility group AT-hook 1)
- RPL11 (ribosomal protein L11)
- RPL36 (ribosomal protein L36)
- RPL35 (ribosomal protein L35)
- HMGB1 (high mobility group box 1)
- RPS23 (ribosomal protein S23)
- RPLP0 (ribosomal protein lateral stalk subunit P0)
- RPL38 (ribosomal protein L38)
- KRT18 (keratin 18)
- RPL37 (ribosomal protein L37)
- RPL5 (ribosomal protein L5)
- RPS17 (ribosomal protein S17)
- S100A10 (S100 calcium binding protein A10)
- RPS5 (ribosomal protein S5)
- RPS16 (ribosomal protein S16)
- RPL27A (ribosomal protein L27a)
- RPL28 (ribosomal protein L28)
- RPS29 (ribosomal protein S29)
- YWHAB (tyrosine 3-monooxygenase/tryptophan 5-monooxygenase activation protein beta)
- NUCKS1 (nuclear casein kinase and cyclin dependent kinase substrate 1)
- PFN1 (profilin 1)
- CBX3 (chromobox 3)
- TUBA1B (tubulin alpha 1b)
- RPS11 (ribosomal protein S11)
- RPL8 (ribosomal protein L8)
- S100A6 (S100 calcium binding protein A6)
- RPL32 (ribosomal protein L32)
- TPI1 (triosephosphate isomerase 1)
- EIF5B (eukaryotic translation initiation factor 5B)
- RPL18 (ribosomal protein L18)
- GNAS (GNAS complex locus)
- CHCHD2 (coiled-coil-helix-coiled-coil-helix domain containing 2)
- RPL27 (ribosomal protein L27)
- RPL7A (ribosomal protein L7a)
- HSPD1 (heat shock protein family D (Hsp60) member 1)
- LMNA (lamin A/C)
- NAP1L1 (nucleosome assembly protein 1 like 1)
- RPL30 (ribosomal protein L30)
- LOC102724023 (glutamine amidotransferase class 1 domain containing 3B)
- RPS15 (ribosomal protein S15)
- RACK1 (receptor for activated C kinase 1)
- RPS10 (ribosomal protein S10)
- NOP56 (NOP56 ribonucleoprotein)
- EIF1 (eukaryotic translation initiation factor 1)
- PSMA7 (proteasome 20S subunit alpha 7)
- TUBB4B (tubulin beta 4B class IVb)
- RPS20 (ribosomal protein S20)
- ZFP36L1 (ZFP36 like 1 zinc finger CCCH-type)
- KPNB1 (karyopherin subunit beta 1)
- TMSB4X (thymosin beta 4 X-linked)
- YBX1 (Y-box binding protein 1)
- PA2G4 (proliferation-associated 2G4)
- RPL13A (ribosomal protein L13a)
- DEK (DEK proto-oncogene)
- IER3 (immediate early response 3)
- ACTN4 (actinin alpha 4)
- EGR1 (early growth response 1)
- RBM25 (RNA binding motif protein 25)
- RPS4X (ribosomal protein S4 X-linked)
- KRT8 (keratin 8)
- RPL10A (ribosomal protein L10a)
- RPS27 (ribosomal protein S27)
- CCT6A (chaperonin containing TCP1 subunit 6A)
- RPL7 (ribosomal protein L7)
- PKM (pyruvate kinase M1/2)
